Silenced gene: RCAN3
Species: Homo sapiens
Database: CM4AI KOLF21J CRISPRi Gene Perturbation Atlas, Harmonizome

Up-regulated genes (189):
LHX5, MAPK9, CLEC4D, CD300E, TAS2R3, WNT7B, PLA2G4E, ACTBL2, CD79A, FAM187B, MLLT6, NCBP1, B3GNT8, RLN3, ZNF853, CTSE, ITIH2, ABLIM3, SCNN1G, ERAP2, DHRS9, MTREX, CARNS1, ENTPD3, KCNV1,
UCN, BSPH1, BIRC3, CXorf65, CCL5, OR8D4, CABP7, SLC25A41, SMAD1, RHAG, ERVV-1, BLNK, APOC4, COXFA4, GOLGA8T, SMIM36, ZDHHC13, SLC17A3, TOR1A, IL9R, FOXC2, PANK3, MCRS1, LORICRIN, PRSS23,
CHRM1, COPE, CLDN22, AKR1B10, ITGA8, TDRD10, MAB21L3, CRB1, APOBEC4, MYOZ2, FLNB, WDR90, TNFSF18, CER1, ANKRD6, MEIS1, TMEM52B, COL2A1, MS4A5, PAG1, TMIGD3, CHRNA10, POU5F2, SIRPB1, FER1L6,
CXCL11, NR2F2, ZNF620, STPG3, GGT5, OR6B1, SPRN, MACROH2A2, TNFRSF17, WFDC8, ABCB11, GPR21, ADRB3, HYOU1, CFAP45, SHOX2, SCN3A, NOG, OVGP1, RRAD, ISLR, GARIN4, TAS2R43, TMEM184A, UTP11,
GAST, CLDN5, CHIT1, PNLIP, MLC1, ADAM29, OAZ2, F8A2, VAMP2, CDH5, SSTR1, DCTN2, HTR4, DBH, SLC6A2, OR52N4, RUFY4, GCM1, F2RL2, PRSS57, OR2L3, DNAAF10, HGFAC, KCNMB1, FHAD1,
ARMC12, HLA-DOB, TNNI1, BFSP2, TNFRSF19, HSF4, P2RX2, PPP1R27, LPO, RASSF10, SCRT1, CLK3, CAMTA1, MAT2B, XCL1, TIGD5, ALG10B, ETV2, SAA1, SIM2, SOWAHA, PRG2, AFF3, ZNF227, KRT15,
LRG1, KCTD3, CYP3A4, PASD1, LTK, SEMA6D, RAB3C, GRAP, SIX2, LRCH3, GRAP2, NEUROD2, SDR9C7, CCDC191, NEFM, MICAL2, SPATA46, MOS, PDE1B, PRXL2B, ARL4A, CRISP2, KCNK4, PRDM13, MSLN,
CCL27, RS1, RIPK3, ACTMAP, H2BC7, LITAFD, CCDC180, LIX1, MAP3K12, ABRA, ANKRD33, CD69, VWA7, UCP1
